Organism: Homo sapiens
Source: Harmonizome dataset Tahoe Therapeutics Tahoe 100M Perturbation Atlas
Set type: drug perturbation
Association: gene-drug perturbation associations by differential expression of gene following drug perturbation
Measurement: gene expression by RNA-seq

Increased expression (100):
- NAMPT (nicotinamide phosphoribosyltransferase)
- SMAD3 (SMAD family member 3)
- SOD2 (superoxide dismutase 2)
- TXNRD1 (thioredoxin reductase 1)
- HNRNPA1 (heterogeneous nuclear ribonucleoprotein A1)
- CD44 (CD44 molecule (IN blood group))
- PCBP2 (poly(rC) binding protein 2)
- HSP90AB1 (heat shock protein 90 alpha family class B member 1)
- SERPINE1 (serpin family E member 1)
- ATP13A3 (ATPase 13A3)
- HSPD1 (heat shock protein family D (Hsp60) member 1)
- PALM2AKAP2 (PALM2 and AKAP2 fusion)
- DDIT4 (DNA damage inducible transcript 4)
- HSP90AA1 (heat shock protein 90 alpha family class A member 1)
- HIVEP2 (HIVEP zinc finger 2)
- HNRNPU (heterogeneous nuclear ribonucleoprotein U)
- MYH9 (myosin heavy chain 9)
- TGM2 (transglutaminase 2)
- BHLHE40 (basic helix-loop-helix family member e40)
- SIPA1L1 (signal induced proliferation associated 1 like 1)
- HSPA8 (heat shock protein family A (Hsp70) member 8)
- NAV2 (neuron navigator 2)
- NPM1 (nucleophosmin 1)
- HNRNPA2B1 (heterogeneous nuclear ribonucleoprotein A2/B1)
- EREG (epiregulin)
- FNDC3B (fibronectin type III domain containing 3B)
- SLC6A6 (solute carrier family 6 member 6)
- ABTB2 (ankyrin repeat and BTB domain containing 2)
- HIF1A (hypoxia inducible factor 1 subunit alpha)
- DNAJC5 (DnaJ heat shock protein family (Hsp40) member C5)
- TFRC (transferrin receptor)
- EIF4G2 (eukaryotic translation initiation factor 4 gamma 2)
- KIF5B (kinesin family member 5B)
- BIRC3 (baculoviral IAP repeat containing 3)
- SYNCRIP (synaptotagmin binding cytoplasmic RNA interacting protein)
- PRRC2C (proline rich coiled-coil 2C)
- PNN (pinin, desmosome associated protein)
- SIK3 (SIK family kinase 3)
- MAT2A (methionine adenosyltransferase 2A)
- ALCAM (activated leukocyte cell adhesion molecule)
- XPO1 (exportin 1)
- MAP4K4 (mitogen-activated protein kinase kinase kinase kinase 4)
- LIF (LIF interleukin 6 family cytokine)
- HNRNPH1 (heterogeneous nuclear ribonucleoprotein H1)
- DDX56 (DEAD-box helicase 56)
- SFPQ (splicing factor proline and glutamine rich)
- ADM (adrenomedullin)
- ACTN4 (actinin alpha 4)
- CORO1C (coronin 1C)
- MYO10 (myosin X)
- EEF1A1 (eukaryotic translation elongation factor 1 alpha 1)
- VEGFA (vascular endothelial growth factor A)
- CXCL3 (C-X-C motif chemokine ligand 3)
- CXCL5 (C-X-C motif chemokine ligand 5)
- CHD1 (chromodomain helicase DNA binding protein 1)
- NTN4 (netrin 4)
- RAB27B (RAB27B, member RAS oncogene family)
- EEF2 (eukaryotic translation elongation factor 2)
- PLOD2 (procollagen-lysine,2-oxoglutarate 5-dioxygenase 2)
- UAP1 (UDP-N-acetylglucosamine pyrophosphorylase 1)
- CCT2 (chaperonin containing TCP1 subunit 2)
- LUC7L3 (LUC7 like 3 pre-mRNA splicing factor)
- SPRED2 (sprouty related EVH1 domain containing 2)
- HOOK2 (hook microtubule tethering protein 2)
- GALNT1 (polypeptide N-acetylgalactosaminyltransferase 1)
- YWHAG (tyrosine 3-monooxygenase/tryptophan 5-monooxygenase activation protein gamma)
- UBA6 (ubiquitin like modifier activating enzyme 6)
- FHIP1A (FHF complex subunit HOOK interacting protein 1A)
- GPHN (gephyrin)
- TOP1 (DNA topoisomerase I)
- GFPT2 (glutamine--fructose-6-phosphate transaminase 2)
- FLNB (filamin B)
- AMPD3 (adenosine monophosphate deaminase 3)
- DOCK4 (dedicator of cytokinesis 4)
- PTPN12 (protein tyrosine phosphatase non-receptor type 12)
- RNF24 (ring finger protein 24)
- TNPO1 (transportin 1)
- STRN3 (striatin 3)
- NFATC2 (nuclear factor of activated T cells 2)
- ATP2B1 (ATPase plasma membrane Ca2+ transporting 1)
- CDH2 (cadherin 2)
- CHD7 (chromodomain helicase DNA binding protein 7)
- SET (SET nuclear proto-oncogene)
- EZR (ezrin)
- KSR1 (kinase suppressor of ras 1)
- WDR43 (WD repeat domain 43)
- VRK2 (VRK serine/threonine kinase 2)
- ITGB1 (integrin subunit beta 1)
- SLC7A5 (solute carrier family 7 member 5)
- MCL1 (MCL1 apoptosis regulator, BCL2 family member)
- DDX5 (DEAD-box helicase 5)
- ZEB1 (zinc finger E-box binding homeobox 1)
- CCT4 (chaperonin containing TCP1 subunit 4)
- ZNF638 (zinc finger protein 638)
- QKI (QKI, KH domain containing RNA binding)
- RBM25 (RNA binding motif protein 25)
- GRB10 (growth factor receptor bound protein 10)
- HNRNPDL (heterogeneous nuclear ribonucleoprotein D like)
- MAN2A1 (mannosidase alpha class 2A member 1)
- FAR1 (fatty acyl-CoA reductase 1)

Decreased expression (100):
GAPDH, VIM, FN1, TMSB10, AKAP12, HSP90B1, LOX, FTL, IGFBP3, STC1, RPLP1, RPS6, HSPA5, ITPR1, RPS8, SCD, GOLGA4, RPS29, P4HB, CDH13, IFI6, RPS19, RPL35A, B2M, RPL37A,
RPS12, LMAN1, LRRFIP1, RPL31, CD55, MEF2A, CAMK1D, HM13, S100A6, BTG1, SERPINE2, RPL34, RPS13, TPT1, ENO1, RPS27, PSD3, RPL11, RPL12, RPS17, RPLP2, TAS2R14, CANX, RPS23, AGAP1,
OXR1, RPS3, RPL19, RPS25, CDCP1, HLA-B, RPL36, MTSS1, S100A9, GFPT1, TIMP1, RPL28, RABGEF1, PLIN2, EIF1, HMGA2, TTC3, RACK1, RPL37, MARCKS, RAI14, RPL38, RPLP0, TIMP3, ASH1L,
RPS14, RPS16, IFITM3, ARL4C, TFPI2, WASF2, RAB1A, CUX1, RPS11, S100A10, RPL13A, NDRG1, LGALS1, ZMYND8, SQSTM1, RPL23, CA12, PNRC1, SP100, ITGB3, SEMA3A, PRH1, SYT1, DLG1, RPL32

Gene list: c-Kit-IN-1_NCI-H1792
c-Kit-IN-1 perturbation in NCI-H1792 cell line (Tahoe Therapeutics)
